Gene set: CPC006 WSUDLCL2 6H-BRD-K26664453-10.0
Species: Homo sapiens
Database: Enrichr library LINCS L1000 Chem Pert
Set type: genes differentially expressed after treatment with a drug or compound
Resource: https://clue.io/

Up-regulated or higher (87):
AAK1, ACTB, ADGRE5, ALDH18A1, APLNR, ARHGAP25, ASRGL1, ATG12, ATP6V0A2, BCAR3, BCKDK, BCL10, BMP8A, CALCRL, CAPRIN1, CBLL1, CCL18, CCNC, CDC42, CDH3, CDHR1, CHD7, CHML, CHRNA5, CLCNKB,
CNOT4, CNOT6, COCH, CRIPT, CYP2E1, CYP39A1, DNTTIP2, EAF2, EID1, FCGR2C, FMO5, FOXF1, HSPG2, HUNK, HUS1, IGF2R, IRF5, ITCH, ITM2B, JUN, KCND3, KHDRBS1, KIF18B, KRT4, KRT5,
LAPTM4A, MAOA, MAP7D3, MRM1, NALF2, NPAS2, NPEPL1, NPY4R, OGT, OLFML1, PGGT1B, PGRMC1, PHC1, PKLR, PLCE1, PLD1, PPP2R5D, PPP4C, PRDX3, PRY, RAB11FIP2, REEP4, RELB, RPA1, SEC61A2,
SNAP25, SNTB2, SPICE1, STX1A, SYK, TJP3, TRPM3, WASHC3, WNT7A, WSB2, YRDC, ZNF10

Down-regulated or lower (65):
ITGB5, HEATR1, CD86, ZNF79, CASP6, ZNHIT6, CFLAR, OPTN, DNAJC9, ARMC6, COL19A1, FPGS, ASAP2, ZSCAN5A, CDK7, GDI2, FASN, APOC4, HCN2, LDB3, NRSN2, CDO1, CYP51A1, IFNGR1, JAK2,
ZSCAN18, BCL2L13, CEP85, PDK3, CCHCR1, GMDS, APRT, ATRX, ZNF783, CDC14B, ARHGEF16, PRCP, AICDA, C11orf71, AKT3, RASGRF1, ZWILCH, MMP1, ABCE1, COPA, ZNHIT2, DDR1, KLHL20, ABHD2, EPRS1,
ZXDC, ACSBG1, MELK, ZNHIT3, ATRAID, ZSCAN2, TJP1, API5, HSPH1, IL21R, NRTN, ZSWIM1, RETREG2, PFKL, CDH2
